Gene list: BRD-K97641878
Species: Homo sapiens
Database: Harmonizome dataset LINCS L1000 CMAP Chemical Perturbation Consensus Signatures
Set type: small molecule perturbation
Association: gene-small molecule associations by differential expression of gene following small molecule perturbation
Measurement: gene expression by L1000 assay

Increased expression (56):
MAN2B1 COL4A5 AMFR FPR3 SLC7A11 DOCK10 CD33 GASK1B GP2 STAB1 IREB2 LNPEP TGFBR2 XIC GBX1 SOAT1 BCAR3 SMTN GCG CD209 CLEC10A CISH OSGIN2 EVI5 ACE
TACR2 TGFBR1 PDE3A CLIP1 CXXC4 AZI2 GUCA2A B2M CYBRD1 HAPLN2 SPIN2A ANKRD40CL BEST2 DES SESN1 RUSC2 FBXO42 TAPT1 MOXD1 DCLRE1B RNF121 POM121L2 AAR2 AVPI1 FCER2
PNLIPRP1 ATXN8OS MTHFR AFF4 SAP30BP HBE1

Decreased expression (73):
HACD3, DAXX, DDIT3, PIN1, NLGN4Y, FNDC11, STMN3, DNAI1, GABRB3, RBM34, CTAG2, NUP153, EFHC1, BUB1B, VGF, AGK, LRRC61, TTTY15, NPPB, IFT88, ZIC3, TAF7, USP9Y, PPM1E, MNS1,
AMT, NELL2, HMGN3, CCDC181, CDC5L, HSP90AA1, DZIP3, SLC27A6, SLCO4A1, SERPINB9, ZNF204P, UBE3C, VRK3, MYT1, SHFL, GPR143, USP11, ELP1, PSME1, DNAAF11, COCH, DDX3Y, NT5DC2, PACRG, SYNE2,
ZDHHC11, IFT81, GNPAT, IK, HOOK1, NUP205, TUBB2B, TTC12, ZNF415, DDX25, ZNF83, CDK18, PLCB3, MRPS2, CRMP1, PGBD5, BPHL, PIM2, DNAI7, ST8SIA3, PSIP1, VPS52, PHC1
